Organism: Mus musculus
Source: Enrichr library RNAseq Automatic GEO Signatures Mouse
Set type: genes differentially expressed between conditions of a GEO RNA-seq study

Up-regulated or higher (250):
Acad12, Acaa1a, Lysmd1, Srebf1, Gga2, Afg3l2, Tmed10, Fbl, Yap1, Tiam2, S100a16, Aldh2, Tmem59, Ppp1r26, Fam131a, Hsp90ab1, Bcat2, Ctbp1, Pde4d, Ndufb6, Gm12896, B3gnt2, Map2k3, Aqp1, Daxx,
Lamb2, Amd1, Gm12070, Rtn4ip1, Tent4a, Dhrs7c, Stat5a, Ogdhl, Clcn1, Psap, Rabggta, Slc25a11, Itga7, Crip2, Phlpp2, Gm10052, Zdhhc7, Mpdu1, Trp53bp2, Actc1, Hmgcl, Zscan25, Sema4b, Psmd2, Bacc1,
Rnasek, Usp2, Cds2, Neu3, Qtgal, Prkd1, Ctsd, Atp5pf, Tor4a, Tbrg4, Stab1, 5730409E04Rik, Fn3k, Etfa, Atp5mc3, Ppp3r1, Sema6b, Mov10, Ivd, Gm10778, Rhou, Pwp2, Irak1, Rps16, Fkbp10,
Tsn, Atg7, Rap1gap2, Hopx, CCL21C, Cyc1, Dnajb2, Hibadh, Mars1, Gm28036, Gaa, Timp3, Dazap2, Rpl11, Rpl22l1, Sema6c, RP23-402O17.1, Yars1, Umad1, Psmg3, Tax1bp3, Extl3, Ldhb, Psmc2, Pptc7,
Atp5f1e, Gja1, Pmp22, Six4, Apbb1, Idh3a, Akr1b1, Ip6k2, Fkbp4, Anp32e, Erbb2, Jade2, Ints7, Unc45b, Asb10, Gm21985, Rwdd4a, Cox11, Timm8a1, Gm12895, Got1, Hspa12a, Intu, Dnaja1, Pik3r4,
Otud5, Rnf123, Rab3d, Adgrg6, Psmd12, Rps29, Gm15280, Cox5a, Slc35e3, Txn2, Atp1a2, Uchl1, Cdk5rap3, Wdr83, Slc7a6, Aarsd1, Sfswap, Oaz1, Dgat2, Rab3il1, Psmd3, Gmcl1, Ikbkg, Fam174b, Lrrc10,
Arf1, Nolc1, Txnrd2, Cpe, Emc4, Arf4, Ccdc186, Macroh2a2, Nup42, Cox14, Gnpat, Timm50, Mims1, Entpd2, Tom1, Cbfa2t2, Zfp276, Ppp2r5b, Fyn, Susd6, Apeh, Emc1, Bhlhe40, Txndc11, St3gal2,
Slc20a2, Prpsap2, Sdha, Slc25a15, Megf8, Pacsin3, Ncoa5, Rsad1, Tspyl1, Top3a, Nbeal2, Gm6055, Chac1, Vps37c, Ppif, Gm9843, Slc26a6, Ddx23, Cops6, Ncbp2, Rtel1, Nudt16l1, Vma12, Tmem161a, Ubox5,
Hnrnpa0, Psmc5, Mcrip1, Ercc5, Slc25a3, Actr2, Isca1, Ctdsp2, Gmppb, Nudt4, Htra1, Tfb2m, Pgap4, Saraf, Etfb, Ddb1, Gm2026, H2ac18, Tesc, Slc25a26, Adss1, R3hdm4, Vcp, Agbl3, Pitpnm1,
Cd9, Col6a6, Id1, Rpl10, Rpl3l, Ddit4, Dnaja4, Ndfip1, Tsnax, Rhoc, Adamts15, Ccdc126, Syne3, Gpaa1, Tmed9, Wtip, Selenok, Rab11b, Slc35f5, Pfkm, Ptdss2, Acadvl, Mfsd11, Tango2, Cc2d1a

Down-regulated or lower (250):
Sgo2a, Nsa2, Gm14403, Heg1, Sema3a, mt-Cytb, GM10800, Gm28635, Gm3604, Eif4a1, Prr12, Eif4a-ps4, Zbtb35, Alas2, Timm8b, Nppb, Sumo2, Eif4ebp2, Slc7a6os, Lrrfip2, Atoh8, H2bc4, Zxda, Ep300, Pibf1,
Srrm2, AC132444.6, Gm14326, mt-Nd3, Myzap, Ccl21a, Fxyd5, Bicra, Acta2, Rpl23a, Palld, Aspn, Gm12338, Hbp1, Tuba1a, Cacna2d2, Wdr37, Uqcrb, Atp5mk, Ifitm2, Gpihbp1, Lgals1, Polr2a, Mrps25, H4c4,
Gm14410, Pyurf, Zfp960, Nova2, Samd1, mt-Co1, Akap7, Igsf6, C1qtnf9, Raph1, En1, Rbis, Zfp759, Gm10443, Bptf, Iscu, Gm2223, Slc4a1, Hexa, Gm14416, Ctss, Sec63, Calm2, Pcbp2, Fbxo11,
Ccdc181, GM10203, Shfl, Tmem184c, Cycs, Cd24a, Zc3h13, Gdf7, Rsrc2, Wnk1, Gvin2, Sp2, Rpf1, Srgn, Gnai2, Sik2, GM21962, Kmt2e, Selenop, Gm4631, S100a10, Ptma, GM9864, Shld1, Zfp970,
Gm28661, Kdm6b, Rpl36al, Rpl36a, Srp54a, Gm6863, Atp5if1, Dlx6, Acvr1, Serp1, Kmt2d, Bpgm, Igfbp7, Tigd2, Cavin2, Acsl5, Zfp772, Med21, Cep128, Muc16, GM15662, Atxn2, Rmp24, Tmem38b, Gm17131, Ifnar2,
S100a1, S100a13, Gm9403, Cox5b, Myoz2, Gm28437, Auts2, Wwtr1, Rpl5, mt-Atp6, Dand5, mt-Nd1, Edc3, Psg19, Naa15, H4c16, Zfp703, Yipf2, mt-Nd5, Rpl10a-ps1, Zfp950, Anapc2, Cox6b1, Ccnc, Dynlrb1,
Myl12b, Dnajc17, Gm6548, Rxylt1, Ifi203, Tmed2b, Emc2, B2m, Creb5, Arf6, Mrpl46, Akr1e1, Pabpc1, Acer3, mt-Nd4, Map7d2, Malsu1, GM21897, Grip2, Gin1, Gm29216, Trdn, Gm10108, Pet100, Rps24,
Myrf, Nhlrc3, Fubp1, Rpl17, Gadl1, Rpl35, Zfp729b, Fabp4, Haus3, Gm15387, Aoc3, Zmiz2, Ecscr, Cldn34c1, Thap6, Mgst3, Wipf3, mt-Nd2, Hhat, Chrnb3, Gm9797, Tead1, Fabp3, Fus, Gm10288,
R3hdm2, Acot13, Hltf, Ndufa12, Gm21092, Lrrc27, Ndufb4, Nfix, mt-Nd4l, Polb, Dnajc8, Larp1b, Sft2d3, Ndufb4c, Cops3, Fkbp7, Hars1, Pdzd11, Gimap6, Zfp971, Rpl21, Ndufa5, Rpl26, Setd1b, Chchd3,
Ilf2, mt-Nd6, Snca, Bcorl1, Gm28557, Irak3, Taf7, Tbc1d12, Gm7536, Qser1, H2ac19, Mterf2, mt-Atp8, Rgs5, Rps12l1, Mrpl57, Spen, Lrrc2, Cdh3, Lars2, Sem1, Naca, Ppp2r2a, Mrpl18

Gene set: Mir-574 Knockout Hearts Baseline GSE149168 1
Study: GSE149168
